Set: Cobimetinib_HS-578T
Species: Homo sapiens
Database: Harmonizome dataset Tahoe Therapeutics Tahoe 100M Perturbation Atlas
Description: Cobimetinib perturbation in HS-578T cell line (Tahoe Therapeutics)
Set type: drug perturbation
Association: gene-drug perturbation associations by differential expression of gene following drug perturbation
Measurement: gene expression by RNA-seq

Increased expression (100):
GBE1 GAPDH TIMP3 FTL MT2A RPS6 B2M ENO1 DPYSL3 TGFBI SOD2 RPS8 RPL35A IFI6 EIF1 TMSB10 CADM1 TOP2A PTMA RPS19 ADM SERPINE2 CCDC80 FBXO32 CSF1
SCD GBP1 SAMD9 LGALS1 KLF7 RPL11 RPS3 RPS12 CFB ACTG1 RPL37A RPL23 IDO1 IFITM3 RPL8 RPLP1 ISG15 RNF220 DDIT4 RPL18 RPL36 LIMCH1 S100A9 INSIG1 WSB1
UQCRB RPL19 PABPC1 FAM162A PHLDB2 HSP90AA1 RPS14 RPL12 GBP2 ARRDC3 RPLP2 ZNF292 EIF2S2 STAT1 HSPB1 ARL6IP1 RPS17 CCN4 MX2 BHLHE40 RPL26 RPL37 DCLK1 PRUNE2 RACK1
RPS15 VIM TMEM123 NFE2L1 RPL9 IFIT3 GPRC5A RPS29 PFN1 MX1 AHR SEPTIN7 RPS5 SQSTM1 WARS1 RPL28 TKT IFIH1 COX6C RAB6A RARB RPL30 HDAC9 RPS27 IFI30

Decreased expression (100):
- IGFBP3 (insulin like growth factor binding protein 3)
- FN1 (fibronectin 1)
- COL6A3 (collagen type VI alpha 3 chain)
- CDH13 (cadherin 13)
- SERPINE1 (serpin family E member 1)
- CD44 (CD44 molecule (IN blood group))
- HSPA5 (heat shock protein family A (Hsp70) member 5)
- EXT1 (exostosin glycosyltransferase 1)
- CXCL8 (C-X-C motif chemokine ligand 8)
- HMGA2 (high mobility group AT-hook 2)
- STC1 (stanniocalcin 1)
- ITGA2 (integrin subunit alpha 2)
- FBN1 (fibrillin 1)
- ERRFI1 (ERBB receptor feedback inhibitor 1)
- VCAN (versican)
- ASPH (aspartate beta-hydroxylase)
- NKAIN3 (sodium/potassium transporting ATPase interacting 3)
- WWTR1 (WW domain containing transcription regulator 1)
- GLIS3 (GLIS family zinc finger 3)
- HSP90B1 (heat shock protein 90 beta family member 1)
- COL5A1 (collagen type V alpha 1 chain)
- PTK2 (protein tyrosine kinase 2)
- SPOCK1 (SPARC (osteonectin), cwcv and kazal like domains proteoglycan 1)
- DCBLD2 (discoidin, CUB and LCCL domain containing 2)
- COL1A2 (collagen type I alpha 2 chain)
- NALF1 (NALCN channel auxiliary factor 1)
- LAMC1 (laminin subunit gamma 1)
- MAP4K4 (mitogen-activated protein kinase kinase kinase kinase 4)
- VEGFA (vascular endothelial growth factor A)
- TFPI (tissue factor pathway inhibitor)
- SLC5A3 (solute carrier family 5 member 3)
- MYH9 (myosin heavy chain 9)
- SEMA5A (semaphorin 5A)
- ADAMTS6 (ADAM metallopeptidase with thrombospondin type 1 motif 6)
- LOX (lysyl oxidase)
- LIMS1 (LIM zinc finger domain containing 1)
- PDE10A (phosphodiesterase 10A)
- F3 (coagulation factor III, tissue factor)
- IL6ST (interleukin 6 cytokine family signal transducer)
- JARID2 (jumonji and AT-rich interaction domain containing 2)
- ST3GAL1 (ST3 beta-galactoside alpha-2,3-sialyltransferase 1)
- MICAL2 (microtubule associated monooxygenase, calponin and LIM domain containing 2)
- DOCK5 (dedicator of cytokinesis 5)
- ANTXR2 (ANTXR cell adhesion molecule 2)
- EFNA5 (ephrin A5)
- ZBTB38 (zinc finger and BTB domain containing 38)
- HYCC1 (hyccin PI4KA lipid kinase complex subunit 1)
- ECE1 (endothelin converting enzyme 1)
- ITGB1 (integrin subunit beta 1)
- PAPPA (pappalysin 1)
- ZSWIM6 (zinc finger SWIM-type containing 6)
- HIVEP2 (HIVEP zinc finger 2)
- NAV1 (neuron navigator 1)
- FNDC3B (fibronectin type III domain containing 3B)
- SLC4A7 (solute carrier family 4 member 7)
- CLMP (CXADR like cell adhesion molecule)
- AHNAK (AHNAK nucleoprotein)
- GOLGB1 (golgin B1)
- TRPS1 (transcriptional repressor GATA binding 1)
- DPYD (dihydropyrimidine dehydrogenase)
- MYO10 (myosin X)
- LOXL2 (lysyl oxidase like 2)
- MACF1 (microtubule actin crosslinking factor 1)
- TM4SF1 (transmembrane 4 L six family member 1)
- ATP13A3 (ATPase 13A3)
- COL6A1 (collagen type VI alpha 1 chain)
- RUNX1 (RUNX family transcription factor 1)
- GRB10 (growth factor receptor bound protein 10)
- INHBA (inhibin subunit beta A)
- ELL2 (elongation factor for RNA polymerase II 2)
- CANX (calnexin)
- EGR1 (early growth response 1)
- PLEC (plectin)
- PPFIBP1 (PPFIB scaffold protein 1)
- COL7A1 (collagen type VII alpha 1 chain)
- RASA2 (RAS p21 protein activator 2)
- IL6 (interleukin 6)
- CALR (calreticulin)
- COL1A1 (collagen type I alpha 1 chain)
- PALM2AKAP2 (PALM2 and AKAP2 fusion)
- OSMR (oncostatin M receptor)
- PHLDA1 (pleckstrin homology like domain family A member 1)
- SIPA1L3 (signal induced proliferation associated 1 like 3)
- SDC2 (syndecan 2)
- HDLBP (high density lipoprotein binding protein)
- VCL (vinculin)
- MTSS1 (MTSS I-BAR domain containing 1)
- AGAP1 (ArfGAP with GTPase domain, ankyrin repeat and PH domain 1)
- ZFAND3 (zinc finger AN1-type containing 3)
- NRP1 (neuropilin 1)
- ANKH (ANKH inorganic pyrophosphate transport regulator)
- RFX8 (regulatory factor X8)
- ZEB1 (zinc finger E-box binding homeobox 1)
- APP (amyloid beta precursor protein)
- FAT1 (FAT atypical cadherin 1)
- PICALM (phosphatidylinositol binding clathrin assembly protein)
- LTBP1 (latent transforming growth factor beta binding protein 1)
- ARHGAP22 (Rho GTPase activating protein 22)
- HIPK2 (homeodomain interacting protein kinase 2)
- PTPN12 (protein tyrosine phosphatase non-receptor type 12)
